# CPC014 PC3 24H-BRD-A60245366-10.0

Organism: Homo sapiens
Source: Enrichr library LINCS L1000 Chem Pert
Set type: genes differentially expressed after treatment with a drug or compound
Resource: https://clue.io/

Up-regulated or higher (141):
KLRC3, KRT16, LOX, CYP2W1, PIGF, TG, PRPSAP2, LOC145678, PSORS1C2, OSBPL7, MTMR7, QKI, SPICE1, CPA2, INO80B, ATP6V0A1, PPIA, HTR5A, TCP10L3, ID4, REEP4, SHTN1, EIF3M, ATOSB, EPS15,
TAF1D, NOX4, APOBEC3A, ID3, ARHGAP33, KIF20A, PATJ, IFNGR1, NCR3, TBXA2R, INTS9, ULK2, COCH, PRKCI, CADM4, APOBEC3B, CCND2, KRT4, LSM4, WDR59, MAB21L1, TM4SF1, ITGBL1, MAP2K2, OGT,
IFI44L, ITIH4, TCF12, KRT5, TALDO1, WNT7A, TP53AIP1, NRTN, PMEPA1, RPA1, ATXN10, COX7C, WSB2, LOXL2, CLN8, DTNA, AP3D1, LAMP2, PRDM4, HSPA1L, MEIS3P1, RETSAT, NEU2, MAPRE3, TNFAIP8,
CCNC, EXT1, WFDC8, ITCH, NPTN, NPEPL1, PAH, PKLR, CNOT3, PTPRC, HNRNPA3, ITGB4, BRD3OS, PIP4K2A, JUN, RREB1, P2RY2, PBX1, LY75, HUS1, NUDT18, PTMA, WSB1, NPAS2, DKFZP434A062,
PRPH, IL27RA, PLXNB2, KDM4A, RTN3, DMWD, NOS2, AGER, PPFIBP2, NBR1, CHML, TANC2, BBIP1, LTBR, MT1G, HUNK, KCND3, CD40, POU3F2, DPT, ARHGAP19, CALU, PPCDC, LHFPL6, XK,
CYP1A2, PRDM5, IL17RC, ERG28, DTX2, PARD3, NR4A2, CACNA1I, ABCA1, LMF2, DCAF11, NOX5, DYNC1LI2, NRSN2, HAVCR1, KCNA3

Down-regulated or lower (163):
ABCA5, ABCA6, ABCF1, ACAT1, ADAM10, ADAMTS2, ADCY10, ADH7, ADM, AFM, AKR1C1, ALPK3, ALX3, AMACR, AMDHD2, AMT, AMZ2, APBB2, APOC4, APOO, AQP1, ARFIP2, ARHGAP25, ARIH2, ARPC2,
ASGR2, ASPH, ATP6V1D, ATPAF2, ATRX, ATXN7L1, AURKA, BABAM2, BBS4, BHLHE40, BICD2, BRCA2, BRD4, BTC, C2CD2, CA7, CACNB1, CALM1, CALML5, CAMK1G, CAPNS1, CCL18, CCL19, CCL5, CCT8,
CD84, CD86, CDC25B, CDON, CEP83, CFLAR, CHD3, CHD9, CHI3L1, CHIC2, CHMP6, CHRNG, CLCN7, CNOT4, COL10A1, COL8A1, COMMD10, CRISP3, CRYZL1, CTSD, DAXX, DCTN1, DEGS1, DEPDC5, DHRS2,
DIRAS3, DNAI2, DNAJA3, DNAJC4, DOC2B, DSG2, DUS2, E2F4, EED, EEF1D, EHMT1, EIF4A1, EIF4E2, EIF4EBP2, ELAC1, ELF5, EML3, ESPL1, ESRRA, ESS2, ETFA, ETS2, FAM149B1, FANCI, FBXL6,
FBXO11, FCHSD2, FERMT2, FGF20, FGFR2, FOXG1, FOXJ3, FPR1, GALNT2, GGTLC2, GIP, GNPDA1, GRIN2C, HCN2, HEG1, HIKESHI, HNRNPH3, HOXD10, HROB, HTR3B, IFNA2, IGL, IL4R, IQGAP1, ISOC1,
KLHL21, LINC00574, LYRM1, MAPKAPK5-AS1, METRN, MYL9, NGRN, OARD1, PARP1, PAX8, PRB1, PRR7, PSMC6, PSMD2, PSME2, PUM2, PVRIG, QTMAN, RECK, RHOV, S100A13, SCP2, SESN1, SGCB, SH3BP5,
SKIC2, SLC25A14, STAT5B, SYPL1, TCERG1, TIMP2, TMCO1, TSPAN6, UTP25, XYLB, YJU2, ZNF451, ZNF586
